Organism: Homo sapiens
Source: Enrichr library RummaGEO DrugPerturbations 2025
Set type: genes differentially expressed after treatment with a drug or compound
Resource: https://rummageo.com/

Up-regulated or higher (326):
SLC39A10, SPOCK1, PCDHGB4, DOCK6, ENPEP, USP24, CDHR2, RAB5B, ZNF740, AGL, CZIB, CD47, GABARAPL1, WDR54, NPR1, LTA4H, MIGA1, TMEM102, MYL4, UTP25, TIMD4, CHD7, CDA, FOXO3B, FMNL2,
EIF3G, CDC14A, XCL1, TBK1, LAPTM4B, FRAT2, PABIR3, ZBTB44, BNIP3L, GDI1, PABPC4, ICAM5, CDX2, CCL28, DNAJB4, TNFRSF25, ASAP1, ERP27, RNF212, ZNF561, OSBPL9, SINHCAF, ALPK3, JAK1, LEPROT,
RBM7, TPD52, LTA, DAPK3, ERMAP, PCED1B, CSDE1, FRYL, SMARCC1, SLCO1B3-SLCO1B7, C5orf24, VWDE, FRS2, DCTN2, PHF20, ATP5MC2, FZD9, HS2ST1, ZDHHC8, ATP6V1C1, CIRSR, JMY, ZMYM3, AMPD2, FNTA,
QARS1, DBT, ATP11C, SCO2, LONRF1, UST, INTS8, VOPP1, ZNF706, HNF4G, C14orf93, RPL36A, ARMCX6, GABRB3, ARFGEF1, RIPK2, TFAP2A, TPD52L1, TESMIN, CCNG1, ABCA1, NAP1L1, NOB1, PAX8, MXI1,
NDUFAF6, UBR5, NECAP2, NOTCH2, KIF3C, NATD1, BBX, YWHAE, DZIP3, LETMD1, TOX4, ABTB1, FTL, STAG2, TASP1, EIF2B1, CDK4, RNF123, MTMR9, FCHSD1, TBC1D9, TSPAN31, MMAA, PUM1, CDKN2A,
LRRK1, CSPP1, ARLN, ZNF532, TCEAL9, CXCL1, SRGAP2C, STAC, SRGAP2, LPP, IBSP, SMIM20, EBPL, OOEP, ACSL4, CRYZ, PDCD4, FOXJ3, NSUN4, MTUS1, HKDC1, SYT15B, ELOC, DRG2, PABPC1,
ZFAND1, ACADS, UBXN8, ZNHIT6, GNG5, TTC3, CTBS, KIAA1143, AKAP10, GNS, B4GALNT4, UBE2W, KLHL9, NELFA, TBC1D30, CYRIB, NAV1, STAT6, TFPI, USP22, FAM216A, OAF, USP25, RRM2B, PLEKHA6,
PNPLA6, C12orf75, NALF2, RNF44, ANKRD28, XKR3, VCPIP1, ACAD10, CXADR, ATG4C, COQ8A, SCAMP1, MRPS17, BTG3, ZYG11B, SFMBT1, SEC61G, CHMP4C, RTL8B, NBR1, TMEM176B, PLXNB1, BICC1, CHD4, TMED5,
IMPDH2, TCEAL4, AOC2, RAMP1, CAPRIN2, GPR158, NRDC, OR4C6, ASXL1, MLLT6, SLC25A23, BRK1, CUL4B, PAPLN, C21orf91, MTM1, ZZZ3, BNIP3, FMR1, PLEKHG5, USH1C, EIF4B, TGM4, MKNK1, KDM2B,
PRKAA2, HOXA9, ARHGEF9, OS9, PLEKHA5, GJB1, CHD6, CEP170, HIP1R, DYNC2H1, RTL8C, NACA, BRIP1, FAM3C, PHKG1, ARHGEF37, CFAP68, BRWD3, IGF2BP1, PLPP6, WDR59, UBXN6, DYRK2, OMA1, RALGPS2,
ARHGEF3, MLLT3, ZNF438, ATF7, ACSM3, CELSR3, MEIOC, POTEF, ARHGEF7, TRPV1, SLC35D2, ZBTB10, SERPINA4, RB1CC1, DFFA, PLD2, PCDHGA5, ZCCHC7, LDHB, STAU2, RBPJ, KLHL5, POLR1E, TBC1D3D, DSCAML1,
PRDM4, NTAQ1, MAGEB2, THG1L, MRPL45, PKN2, SERBP1, SLC44A3, ZNF280A, EPS8, ZFTA, SHISA5, SETD1B, NONO, PFKM, IVNS1ABP, TMEM69, BCKDHA, USP19, EPN2, FBLL1, GBP2, SH3BGRL, C1RL, PIGG,
CYTIP, MRPS35, CTSA, PIP4K2C, NFRKB, COPS5, HSPA13, IL31RA, DLGAP4, ZYG11A, SNX16, CSNK2A2, WDR6, KDM3B, PAWR, UBE2E2, NPEPPS, IPMK, YEATS2, ARSL, ARHGAP24, ZNF426, SCN8A, PGRMC2, LANCL2,
LPAR5

Down-regulated or lower (315):
MBIP, DEK, ADGRF4, DNAJB1, PRR18, RTEL1, SPRED2, C1GALT1, TRIM16, GPATCH11, ORC6, SNRPD2, GLRX5, SYPL1, KLF9, CBX4, SEMA4D, RHBDL3, MRS2, RNF39, TXNDC17, NRBP1, SLC4A1AP, RIOK1, DNAJC17,
STK17B, USP7, CCNK, KCNMA1, ARHGAP27, E2F3, MGAM, KREMEN1, CDC50B, PIWIL1, MSH6, PPP2R5D, CENPQ, BLM, BRPF3, YLPM1, PER3, TMEM184A, ISLR, IDH3A, SPRED1, SMC6, POLDIP3, FANCE, SMARCB1,
KLRF1, POMC, NDC80, GOLGA8B, EIF2AK1, FUCA1, STARD10, RBBP8, CABIN1, RPL36AL, TRIM26, DHRS11, CD55, BAIAP2L1, ZFY, OSBPL3, SERF2, ZNF451, FIRRM, ATOSA, PPP2R5C, PXDN, CALU, NUBP2, BMP7,
EXOC2, NFATC2IP, FOXP4, ABCB8, SYTL2, TAOK3, PLIN4, NEDD9, ABHD16A, PRKCH, TMED10, PER2, UGP2, PCDH18, CNOT12, PDE8A, TFCP2L1, CSNK2B, ZNF431, GASK1B, DSN1, FKBP3, CST2, TTC9, EVC2,
LMO3, CADPS2, TACC2, VTI1A, SGCE, KIFBP, AKR1B1, NQO2, RNASE1, NSMCE4A, KIF22, TPMT, ERG28, SPCS2, NEBL, COG7, IQGAP1, TSPAN13, CAPN15, RTRAF, RBM23, LPIN2, ITPKA, NGRN, SEMA3A,
INAFM2, MYCN, DHX16, GCLC, PHGDH, ZNF318, SLFN13, EIF3C, PRPF38B, GRHL1, SLC20A1, XRCC6, VKORC1L1, CRABP2, MLKL, GCC1, CLDND1, EHF, PIGU, TRIM29, APIP, PLEKHG4B, LAMB3, ABCC10, PARP11,
MPHOSPH10, PPP4R3A, CCP110, TOMM6, C6orf47, MICALL2, FANCA, ARSA, RNF180, BMPER, RANBP9, KDELR2, TNRC6C, CUL9, MAOA, MAP3K9, PPIL1, PSMC1, FAM167A, MESD, ORC3, PSMC2, SMCHD1, BUB1B, DDX24,
EIF1AY, PIM3, UQCRC2, SQOR, TMPRSS11E, BTN2A1, SIDT1, HAT1, AAGAB, GSTP1, ODR4, PLEKHM1, BPNT1, ABHD2, OAS3, SOAT1, SYK, PRIM2, SDF2L1, TBL1Y, CD82, PSMC4, NDUFA6, GCHFR, DDIAS,
SRP68, PTPRT, PPP1R3C, XPNPEP3, BLCAP, TRIM27, ACP2, ATP6V1D, RINT1, CELF2, NT5E, YIPF3, RFFL, TRMU, FBXO9, NAPRT, S100A2, BUD23, GTF3C1, RANBP3, RBFOX2, UQCC2, MAPK14, RBX1, AHSA1,
PLK4, SLC22A23, NPC2, SCFD1, EIF2S1, SRP54, TANC2, BAZ1B, RBM17, MST1R, SLPI, IRX1, EME1, CYP51A1, SYNGR2, FUS, FUT3, VAMP8, ZNF880, CREB3L2, ABCB6, TTC13, KLC1, POLH, LONRF2,
DGCR6L, EZH2, PABPC4L, STEAP1, FBP1, TMSB4Y, TMEM214, PARP2, ALCAM, IQCE, EMP2, WDHD1, CROT, HAPSTR1, CPNE1, PSMD11, PPARD, ELMO2, TBXT, GPR137, SLC39A9, RAD51C, MAPK13, ALG12, RNF144B,
ANKRD22, SLC25A45, SLC22A31, POLR2F, NUP50, ASNS, EXOC5, ZC3H14, DCTN5, CAPN8, MMUT, ZMYND11, BAG6, TSEN15, KANK1, FBXW2, ZNF655, IRF2BPL, HSD17B12, NEK9, ARHGAP40, MYO5C, XRCC2, WDR90, GOSR2,
ANKRD54, B3GNT3, HROB, SRPK1, MIOS, DCUN1D3, SCAMP2, TRAF4, POLE2, PXYLP1, AREL1, UFD1, FAM107B, PDIA4, FRY

Gene list: GSE193258,GSE193259 2 V 14 OSIMERTINIB HUMAN
Study: GSE193258, GSE193259
